Set: Ezh2 Embryonic cerebellum Knockout GSE80222
Species: Mus musculus
Database: Enrichr library RNA-Seq Disease Gene and Drug Signatures from GEO
Study: GSE80222
Set type: genes differentially expressed between conditions of a GEO RNA-seq study
Resource: http://www.ncbi.nlm.nih.gov/geo/

Up-regulated or higher (496):
6430548M08Rik, Abat, Abl1, Ablim1, Abr, Acly, Adcyap1r1, Add2, Adgrb2, Adgrg1, Adgrl1, Adgrv1, Agap1, Ago1, Agrn, AI464131, Akt1, Amotl2, Ank2, Ankrd50, Ano1, Apc2, Apcdd1, App, Arid1a,
Arnt2, Arvcf, Asap1, Asic1, Atp1a1, Atp5f1a, Atp8a1, Atp9a, Axin2, Bag6, Baz1b, Bcas1, Bcl11b, Bcor, Bmf, Bmi1, Btg2, Cachd1, Cacna1h, Cacna2d1, Calu, Camk2n1, Caprin1, Carhsp1, Cbln1,
Cbx5, Ccnd1, Ccnd2, Cct2, Cct3, Cct5, Cct7, Cdc42bpb, Cdc42ep4, Cdh13, Cdkn1b, Cdkn1c, Cdon, Celf4, Celsr1, Cemip2, Chd4, Chd5, Chrna4, Ckb, Clstn1, Cnn3, Cntfr, Cntn2, Col18a1,
Col4a1, Col4a2, Commd3, Coro1c, Crabp1, Crmp1, Ctbp1, Ctnna1, Ctnnb1, Ctsb, Cux2, Cxxc5, Cyfip2, Cyrib, Nopchap1, Dbn1, Dcc, Ddah2, Ddb1, Ddr1, Ddx17, Ddx3x, Dlg5, Dlk1, Dnmt3a,
Dpysl3, Dpysl4, Dst, Dusp4, Ednrb, Eef1a1, Eef1g, Eef2, Efhd2, Eif2s3x, Eif3c, Eif3f, Eif3h, Eif4b, Eif4g1, Eif4g2, Eif4g3, Eif4h, Elavl4, Eml5, En1, Enc1, Eno1b, Epb41, Ephb1,
Ephb2, Erbb4, Erc1, Erdr1x, Ezr, Fasn, Fat1, Fat3, Fat4, Fgf15, Fgf17, Flna, Fndc3c1, Frmd4b, Fstl1, Ftl1, Fzd1, Fzd10, Galnt10, Gfra1, Glis3, Glul, Gm10123, Gm10709, GM10717,
GM10800, GM10801, Gm12918, Gm13456, Gm15427, Gm15459, Gm15500, Ubb-ps, Gm5641, Rps7-ps3, Gm6682, Gm8203, Gm9843, Gna12, Gnai2, Gnal, Gnas, Gnb2, Golm1, Gpc2, Gpr153, Grb10, Grik3, Grin2b, Gse1,
Gtf2i, H1f0, H3f3b, Hbb-y, Hcfc1, Hdac5, Hdlbp, Heg1, Hip1r, Hipk2, Hmgb2, Hmgn2, Hnrnpa1, Hnrnpm, Hnrnpu, Homer2, Hoxb8, Hsp90ab1, Hsp90b1, Hspa12a, Idh1, Igfbp2, Igfbp5, Igfbpl1, Il17rd,
Ildr2, Ipo5, Irx3, Jarid2, Kbtbd11, Kcnd3, Kcnq2, Kctd12, Kdm5c, Khsrp, Kif21b, Kif26a, Klhl13, Kpnb1, Lamc1, Lamp5, Ldha, Ldhb, Lef1, Lhx2, Lhx9, Lingo1, Lmx1b, Mab21l2, Macroh2a1,
Macroh2a2, Maf, Maged1, Map1b, Map6, Mapk6, Mapk8ip2, Mapkapk2, Marcksl1, Mark1, Mbtps1, Mdga1, Mdh2, Mdk, Meis1, Meis2, Mest, Mid1, Mki67, Mlec, mt-Co3, mt-Nd1, mt-Nd4, mt-Nd5, Mturn,
Mtus2, Mvb12b, Myo18a, Myt1, Nav2, Ncam1, Ncapd2, Ncor2, Ndrg2, Nedd4, Nefl, Nell2, Nes, Nfib, Nfix, Ngfr, Nhlh1, Nisch, Nkain1, Nkd1, Nmnat2, Nono, Notch1, Nova1, Nova2,
Npnt, Nrxn2, Nt5dc3, Nucleolin, Numa1, Oaz1, Olfm1, Onecut2, P4hb, Pald1, Pam, Parp1, Pax2, Pax5, Pbx3, Pde1b, Pde1c, Pdzrn3, Peg10, Peg3, Pgm2l1, Phc2, Pik3r1, Pkm, Pla2g7,
Plagl1, Plec, Plekha6, Plxna1, Plxna2, Plxnb2, Podxl, Pou3f1, Pou3f3, Pou3f4, Pou4f1, Ppm1e, Ppp1ca, Prickle2, Prkce, Prpf19, Prpf8, Prrc2a, Prrc2b, Psap, Psat1, Ptch1, Ptn, Ptp4a2, Ptprf,
Ptprg, Ptprn, Puf60, Rab11fip4, Rab3c, Racgap1, Rack1, Rad21, Ralgds, Rbfox1, Rcc2, Rgmb, Rgs3, Rims4, Ripor2, Robo1, Robo3, Rpl10, Rpl11, Rpl13a, Rpl18, Rpl18a, Rpl19, Rpl22, Rpl23,
Rpl24, Rpl26, Rpl3, Rpl32, Rpl34, Rpl4, Rpl6, Rpl7, Rpl7a, Rpl8, Rplp0, Rplp1, Rplp2, Rps10, Rps11, Rps13, Rps14, Rps15, Rps17, Rps18, Rps19, Rps2, Rps20, Rps21, Rps23-ps1,
Rps26, Rps27, Rps27a, Rps27rt, Rps29, Rps3, Rps3a1, Rps4x, Rps5, Rps6, Rps6-ps4, Rps7, Rps9, Rpsa, Rsrc1, Sall1, Scd2, Scn3b, Scrn1, Scube1, Sesn3, Setbp1, Sez6, Sez6l, Sf3b2,
Sh3pxd2b, Shox2, Sipa1l2, Slc17a6, Slc1a3, Slc22a23, Slc2a1, Slit1, Smad3, Smarca4, Smarcd1, Smo, Snhg11, Snrnp200, Son, Sox11, Sp9, Spock2, Sptbn2, Srebf2, Srgap3, Srrm2, Ssbp3, Sulf2, Syt13,
Syt7, Tal1, Tbc1d16, Tcf12, Tcf20, Tcf25, Tcp1, Tead1, Tead2, Tenm3, Tenm4, Tfap2b, Tgfbr1, Thrap3, Tjp1, Tkt, Tle3, Tle4, Tle5, Tmeff1, Tmem132c, Tmem163, Tmpo, Tnks2, Top2a,
Tpi1, Tpt1-ps3, Trim2, Trim28, Trim35, Trp53i11, Trrap, Tsc22d1, Tshz1, Tspoap1, Ttc28, Ttr, Ttyh3, Tub, Tuba1b, Tubb5, Tubb2a, Tubb3, Tyro3, Uba1, Ubc, Ubr4, Unc13b, Usp22, Usp47,
Vangl2, Vav2, Vcan, Vcp, Vim, Wdfy3, Wdr6, Wls, Wscd1, Wwc1, Zc3h7b, Zdbf2, Zfhx3, Zfp41, Zfp521, Zfp664, Zfp703, Zic1, Zic2, Zmiz1, Zfp423

Down-regulated or lower (495):
Zfp428 Megf9 Dpy19l1 Rimklb mt-Nd4l Akap11 Morf4l2 Tmem170b Anp32a Vapa Nsg2 Dnajb6 Hnrnph1 Rgs6 Ntm Celf2 Ywhaq Pcp4 Ppp1r9b Cdk19 mt-Nd6 Ip6k2 mt-Co1 Gabrg2 Hjurp
Pid1 Atat1 Slit2 Atp6v0b Tle1 Ube2i Ap2b1 Chl1 Atrx Pgap1 Nectin1 Zfp60 Kif1b B3glct Vps13d Cadm1 Fgf3 Cadm2 Dab1 Nbea Rpl29 Rnf152 Cnih2 Srsf10 Nphs1
Draxin Epha4 Btg1 Tmsb4x Ctnnd1 Srsf2 Myo7a Pitpna Nudt3 Cbx1 Basp1 H2ac25 Gm21596 Snx12 Mb21d2 Chtop Lix1l Rtn1 Gm12715 Ctnnd2 Arf5 Olig2 Bcl11a Tnc Khdrbs2
Actr3 RP23-296K6 Ebf3 Atp1a2 Insyn1 Dcaf7 Esrrg Lcorl Paqr8 Erc2 Plekha5 Slco5a1 Serf1 Atp2b1 2610005L07Rik Rab10 Syn1 Cdk5r1 Hsph1 Eid1 Gm28439 Chn2 Rbms1 Gm17131 Gm15542
Gm9800 Mkrn1 Dhx57 Trp53inp2 Pou3f2 D5Ertd579e Blcap Gnb1 Clcn4 Noc2l Mfn2 Rab30 Cyp26b1 Gm10182 Mtss2 Plcb1 mt-Atp6 Ankrd44 Rab5c Lhx1 Eif2s3y Paip1 Tbc1d14 Neurod2 Map2
Oxct1 Slc38a1 Epha7 Mllt11 Pja2 Pak2 Cd200 Cnot7 Tecr Ogt Arih1 Vamp2 Nrxn3 Tspan13 Lars2 Fxyd6 Mtpn Stx7 Trib1 Prrc2c Nptn Sms Dmxl2 Ccdc88a Kifap3
Dnm3 Atp1a3 Ppp4r2 Galnt2 Prkar2b Sub1 Alcam Msx3 Dtx1 Kidins220 Pfkp Wsb2 Pxylp1 Chst15 Pcdh11x Inpp5f mt-Co2 Rassf2 Skp1 Tuba1a Gm4735 Ugcg Clstn2 Fabp7 Rab6b
Chn1 Luc7l3 Tnr Reep1 Ddx6 Psma4 Rnf157 Msl1 Macf1 Kcnq3 Syt16 Cep170 Skor2 Arpp19 Anp32e Atn1 Ntrk3 Psip1 Zcchc12 Dact1 Pfn2 Gnaq Dnaja1 Adgrl2 Lhfpl4
Foxp1 Atf7ip Rgs4 Calm2 Cplx2 Tnik 6820431F20Rik Ppia Zeb2 Slc1a2 Ndfip1 Pcnp Kdm5d Arglu1 Xpr1 Wdr13 Fstl5 Elavl3 Serpine2 Oga Bcl7a L1cam Rps13-ps1 Mmd Eif5b
Fmnl2 Gria2 Calm3 Gap43 Nf2 Tspan7 Rnf227 Zc3h15 Nid1 Kcnj3 Lbh Tubb2b B3gat1 Kif5c Brwd1 Plxna4 Pafah1b1 Matr3 Gucy1a1 Sh3bgrl Zfp704 Tmod2 Cirbp Rnf14 Cdh9
Atp1b1 Nxph4 Stox2 Nyap2 Hmgn2-ps Armcx4 Srsf1 Cttnbp2 Wtap Klhl9 Hbb-bs Znrf1 Adgrb3 Fubp1 Cacna1e Vopp1 Rbmx Hsp90aa1 Gls Mapk8 Tmsb10 Syt1 Btf3 Ywhah Pcdh9
Myh10 Jpt1 Cacng4 Ybx1 Hnrnpab Spock3 Rab6a Neto2 Etv1 Tmem72 Uty Wsb1 Lhx5 Rsrp1 Ccni Gm21092 Esrrb Dync1li1 Pclo Top1 Slc38a6 R3hdm1 Set Dnajb14 Foxp2
Tmem35a Rev3l Cldn34c1 Gm8355 Sptan1 Has2 Cacng7 Chmp2b Stau2 Trpc4 Plekha1 Dzip3 Nrp2 Nxf1 Nsg1 Rab1a Ebf2 Cdh10 Bzw2 Enpp5 Sbk1 Ptma Klhl5 Map9 Acat1
Gpm6b Rufy3 Islr2 Abi2 Rtn3 Srsf3 Dclk2 Mapt Dclk1 Nectin3 Vash2 Spast D630045J12Rik Kif26b Dlg2 Gad2 Ywhaz Dynll2 Hbb-bt Rbm25 Arf3 Cntnap5a Smarca2 Usp34 Trib2
St8sia4 Fnbp1l Ahi1 Serinc1 Mapre1 Psma3 Csnk1a1 Npas3 Hmgb3 Gm28661 Mycbp2 Atxn7l3b Lypd1 Tafa2 Ibtk Ctnna2 Gsk3b St6gal2 Tenm2 Cnpy1 Vezt Cspg5 9330159F19Rik Pea15a Zbtb18
Stmn2 Rora Raph1 Dnajc5 Stmn1 Atf2 Fam117b Kctd1 Cbx3 Ezh2 Ssbp2 Rabep1 Ccser2 Top2b Plcb4 Gapdh Selenow Actb Pkia Ss18l1 mt-Cytb Kmt2e Susd4 Hnrnpd Hba-a1
Azin1 Auts2 Unc5c Spock1 Podxl2 Ssb Nus1 Eif4a1 Plxdc2 Sfpq Kirrel2 Hnrnpa3 Ppp3r1 Ids mt-Nd2 Lratd1 Medag Fam168b Zfta Slc35f1 Matcap1 Edil3 Tcf4 Arhgap21 Nr2f1
AW822252 Pnma8c Acvr2a Ivns1abp Epha5 Btbd3 Kmt2a Kit Hba-a2 Drap1 Ina Sh3rf1 Cntnap4 Sumo2 Rnf182 Pdgfc Enox1 Rnd3 Stx1b Ptp4a1 Sox4 Thra Ttc3 Rpsa-ps10 Hdgfl3
Rab7 Ppp2r2b Arl8a Gpr26 Cited2 Gpm6a Nrep Eno1 Tsn Ube2g1 Cfl1 Apc Ptms Tmem178b Gng2 Ywhae Snrpn Stt3b Zfp57 Rab18 Frmd4a Wdr82 Akap9 Tspan6 Fam8a1
Rpl19-ps11 Pten Cyb5r4 Tfap2a Rala Nnat Marcks Cd47 Hmgb1 Tmeff2 Clasp2 Hspa8 Pdap1 Serpini1 Adgrl3 Ddx3y Hdac2 Myh8 Nefm Nhlh2
